Perturbed factor: TARDBP (DataSet_02_129)
Species: Homo sapiens
Database: KnockTF
Method: differential expression after knockdown or knockout of a transcription factor or cofactor; direction is not given

Most changed genes, in the source's order (500):
SPARCL1, GRIA2, ERMN, ADAMTS10, MASP1, TSHZ3, ITGAL, UBASH3B, ATP1A2, FBLN2, HMCN1, PHETA2, PDE4D, HSD17B7P2, PDGFRB, GCKR, LEMD1, MAN1C1, PCNX2, NEU4, GRAMD2A, RIPOR2, PPP4R4, EVPL, ZNHIT2,
WFS1, TBC1D3B, TRAF3IP3, DUOXA1, PDZK1IP1, SPDEF, ACP3, CDHR3, HTRA3, ESPN, EPS8, ITGA3, HES2, TEKT2, LRFN3, TBC1D26, DAGLA, GREB1, ZNF837, RASL10A, MOBP, GATA5, ADPRHL1, SLAMF7, NECTIN1,
KLHL10, ADAMTS9, RP1L1, LPA, PCDHGB5, ZNF382, CEACAM1, ABLIM1, DPYSL4, TUBA8, CNTN5, ZSWIM5, COL16A1, ABCA12, SCN5A, PRR7, CITED4, CLEC18C, DRD4, SOX15, LOC153910, RPS6KA2, MEIS3, GGN, BCHE,
CYP2E1, GLS2, NECTIN4, SLC18A2, CACNB4, ZNF628, BAIAP2L2, HPN, MGAM, ADAT3, PROX1, MPZL2, TMPRSS9, PRR22, SLC25A34, RPA4, ABCC11, CT47B1, LOC100294362, FXYD1, DSCR9, LRRTM2, BDH1, CCDC85B, ATP8A1,
TDRD6, NLRP4, SEMA3C, MYLK2, RBMS1, SCARA5, ZDHHC11, MVP, SLC6A19, CLIP4, FZD9, RAB43, NTN5, PDE6G, C1orf21, GNMT, BTNL3, ARHGEF33, CFP, CIDEB, MC1R, ABCA10, H2AC12, ABCG2, BIRC7,
GNAT2, ETV2, MFAP3L, AMT, SLC4A8, PLEKHA6, FGD2, ASB15, ST14, IFIT5, EXTL1, FRZB, XIRP2, FHIP1A, ENPP1, GJC2, LOC440028, FMN1, PYROXD2, CD7, CNGA4, GPC1, DGKI, CNGA1, DCHS1,
TRIM73, SLC9A7, ZBTB8A, ZG16B, ABCB4, TULP2, RTN4R, SCAND1, RIN1, H2AC15, NPDC1, SYN3, PCDHGA7, XKR9, LRRC24, JSRP1, JOSD2, CATSPERB, BOLA1, DSP, SLC6A4, HAVCR1, PLEK, PLXDC2, STAT4,
ETNK2, PPP1R3A, NKPD1, THSD4, EGFL6, THRSP, PRR19, MAP3K13, RGL3, LIPA, NOXA1, NDRG4, IL16, KHDC1L, RAB15, MMP23B, CALCR, IL11, PSD2, FAM170B, LIME1, SOHLH1, CRISPLD2, CNN3, TMEM184A,
ERC2, COL9A1, EBF1, MGC16275, RPUSD1, VCX3A, FREY1, ITGAX, NDOR1, TNC, HHAT, MMP9, CYP27A1, GCM1, PLPP5, GPR156, TMEM207, SMPD3, STRA6, ITGA6, PPP1R1B, GTF2A1L, HBB, LY96, WFIKKN1,
GEM, SATB1, LIAT1, CYP4F2, EGR2, CDC42EP5, ZNF682, LTB, AFP, RPH3AL, HSPA12A, SLC2A10, BHLHA15, MYCT1, ENTHD1, MYLK, RNASE10, TNFRSF14, SYS1-DBNDD2, ADAM11, KLHL4, SLC16A6, GJA3, GNAL, DOCK5,
NPY1R, TIGD4, SLFNL1, ZNF80, SLC26A9, CATSPERE, GREM2, SOX18, VENTXP1, GPR55, PDF, EML5, ESRP1, JUNB, SPATA2L, MAT1A, CLIP3, CLEC2L, SRGAP3, PITX3, PALM2AKAP2, E4F1, CHN1, COL6A1, DGCR5,
CFAP184, SPSB2, LRIG1, MINAR1, FNDC11, TRAPPC5, SIVA1, ZNF296, MASP2, CDHR2, OLFM3, HAPLN2, DNAI1, EME2, DSG1, CORIN, ASTN1, SOSTDC1, BICDL1, TSNAXIP1, THAP10, TEDC1, GAL3ST1, MUC20, FAAP20,
FEV, SLC26A1, CHGB, NRCAM, FGF23, TWIST1, RFTN1, MIP, UCN2, OTOA, LRRN3, DPYD, C19orf38, PEG10, H3C6, NOS3, FAM174C, MX1, VASN, MARCKS, ATP8A2, H3C13, STIMATE-MUSTN1, NID2, ZDHHC12,
TSSK6, RIPK3, CACNA1F, SH3RF2, CCDC146, ZGPAT, ARHGAP10, SLC14A1, NKX3-1, XIRP1, ZNF843, PXT1, FAM177B, CLDN23, AMH, FIBCD1, TG, AHRR, SCARF1, MICAL2, ELMO3, C8G, BCAR1, TMEM40, AQP9,
EPHA2, TTC39C, CCDC110, S100A2, C1orf159, NBPF6, CCDC92, WDR81, HTR2C, IDUA, NAPSB, KCNJ16, EGR3, CACNA1H, DNM1P35, RASL10B, ARMC5, SNRPN, ESR1, TAC1, LDB2, PLA2G4C, TRIM2, C2orf81, GAS2L1,
CPZ, ANKRD20A4P, HDAC10, CDT1, CXCL1, PODNL1, ZNF474, ODAD3, PWWP2B, EPN3, SLC6A16, EPDR1, PAPPA2, KLF12, C10orf95, IL17B, LIF, CYP1A1, MARVELD2, KCNMA1, PWWP3B, ABTB2, SLIT1, KIAA1671, ATL1,
ZFP2, PRAG1, REXO1, AQP3, DPM3, EPB42, C1QTNF12, KRT13, RNF126, VWA1, MZT2A, CYP27B1, CEACAM19, PLEKHG5, RHPN1, LPL, MYO5B, NAALAD2, ABHD1, CDK14, EMID1, NKD2, GDAP1, DGKG, NBPF4,
ABLIM3, HMX3, LRFN4, BSN, SGCE, CRB3, THSD1, ATP10D, NPHS1, MYRIP, NPM2, ZNF653, PCDHGA4, H2AC19, ALDH16A1, FBXL15, CCL2, DOCK10, DNAJB5, LY86-AS1, SRRM5, LGALS9, FBXL6, SLC75A1, NME3,
FES, SSH3, HAPLN3, CD274, P2RY11, HLF, RNF113B, SYN2, MBLAC1, FBXW5, CRTC1, PLAU, MS4A4A, USP13, DCT, NDUFS7, FMNL2, MYO7A, ABHD8, TLR5, PPP1R16A, FOXD1, TRANK1, FAAH, C19orf25,
LMF2, RSPH6A, SASH3, DSC3, PCDHGA8, CHPF2, LINC02860, HBA2, CHPF, ARMC3, ARG1, MYH3, PLXNB3, ZNF446, PDE1B, RASIP1, GDF2, MS4A6A, SELPLG, CYTIP, HMX2, ANTKMT, TSC22D4, SIRT6, MMRN2
